Organism: Homo sapiens
Source: Enrichr library RummaGEO DrugPerturbations 2025
Set type: genes differentially expressed after treatment with a drug or compound
Resource: https://rummageo.com/

Up-regulated or higher (101):
- ABCA1 (ATP binding cassette subfamily A member 1)
- ADAMTS12 (ADAM metallopeptidase with thrombospondin type 1 motif 12)
- ADGRF1 (adhesion G protein-coupled receptor F1)
- ADGRF5 (adhesion G protein-coupled receptor F5)
- ADRA1D (adrenoceptor alpha 1D)
- AFF3 (ALF transcription elongation factor 3)
- ALPK2 (alpha kinase 2)
- APOBR (apolipoprotein B receptor)
- AQP12B (aquaporin 12B)
- ATF5 (activating transcription factor 5)
- BACE2 (beta-secretase 2)
- C1orf185 (chromosome 1 open reading frame 185)
- CCL2 (C-C motif chemokine ligand 2)
- CCND1 (cyclin D1)
- CCND2 (cyclin D2)
- CD300C (CD300c molecule)
- CDH11 (cadherin 11)
- CFHR5 (complement factor H related 5)
- CNGA3 (cyclic nucleotide gated channel subunit alpha 3)
- CNIH3 (cornichon family AMPA receptor auxiliary protein 3)
- COXFA4L3 (cytochrome c oxidase associated subunit FA4L3)
- CPA4 (carboxypeptidase A4)
- CPPED1 (calcineurin like phosphoesterase domain containing 1)
- CTXN2 (cortexin 2)
- CYP4F12 (cytochrome P450 family 4 subfamily F member 12)
- DPF3 (double PHD fingers 3)
- DPYD (dihydropyrimidine dehydrogenase)
- DTNA (dystrobrevin alpha)
- DUSP10 (dual specificity phosphatase 10)
- EGR1 (early growth response 1)
- EHF (ETS homologous factor)
- EML1 (EMAP like 1)
- EMP2 (epithelial membrane protein 2)
- ENC1 (ectodermal-neural cortex 1)
- ERCC6 (ERCC excision repair 6, chromatin remodeling factor)
- F13A1 (coagulation factor XIII A chain)
- FLII (FLII actin remodeling protein)
- FMNL3 (formin like 3)
- GABRG1 (gamma-aminobutyric acid type A receptor subunit gamma1)
- GBP7 (guanylate binding protein 7)
- GNG4 (G protein subunit gamma 4)
- GNS (glucosamine (N-acetyl)-6-sulfatase)
- GPBAR1 (G protein-coupled bile acid receptor 1)
- H1-6 (H1.6 linker histone, cluster member)
- HGSNAT (heparan-alpha-glucosaminide N-acetyltransferase)
- HRC (histidine rich calcium binding protein)
- IL36A (interleukin 36 alpha)
- ITM2A (integral membrane protein 2A)
- JCAD (junctional cadherin 5 associated)
- KCNK13 (potassium two pore domain channel subfamily K member 13)
- KRTAP3-2 (keratin associated protein 3-2)
- LOXL4 (lysyl oxidase like 4)
- LY6D (lymphocyte antigen 6 family member D)
- MAGEH1 (MAGE family member H1)
- MATN2 (matrilin 2)
- MC5R (melanocortin 5 receptor)
- MEDAG (mesenteric estrogen dependent adipogenesis)
- MLIP (muscular LMNA interacting protein)
- NAP1L3 (nucleosome assembly protein 1 like 3)
- NES (nestin)
- NMNAT2 (nicotinamide nucleotide adenylyltransferase 2)
- OAS2 (2'-5'-oligoadenylate synthetase 2)
- PAGE5 (PAGE family member 5)
- PAPPA (pappalysin 1)
- PBX1 (PBX homeobox 1)
- PCDHB5 (protocadherin beta 5)
- PDE4B (phosphodiesterase 4B)
- PHTF1 (putative homeodomain transcription factor 1)
- PIK3R3 (phosphoinositide-3-kinase regulatory subunit 3)
- PIP4K2C (phosphatidylinositol-5-phosphate 4-kinase type 2 gamma)
- PITPNA (phosphatidylinositol transfer protein alpha)
- PMEPA1 (prostate transmembrane protein, androgen induced 1)
- PRR5L (proline rich 5 like)
- PSG4 (pregnancy specific beta-1-glycoprotein 4)
- PTPRE (protein tyrosine phosphatase receptor type E)
- ROBO1 (roundabout guidance receptor 1)
- RORA (RAR related orphan receptor A)
- RTL9 (retrotransposon Gag like 9)
- SCG2 (secretogranin II)
- SERPINA5 (serpin family A member 5)
- SERPINA9 (serpin family A member 9)
- SGCZ (sarcoglycan zeta)
- SLC16A2 (solute carrier family 16 member 2)
- SLC16A8 (solute carrier family 16 member 8)
- SLC1A1 (solute carrier family 1 member 1)
- SMYD1 (SET and MYND domain containing 1)
- SPRY1 (sprouty RTK signaling antagonist 1)
- ST3GAL5 (ST3 beta-galactoside alpha-2,3-sialyltransferase 5)
- ST6GALNAC5 (ST6 N-acetylgalactosaminide alpha-2,6-sialyltransferase 5)
- TIMP3 (TIMP metallopeptidase inhibitor 3)
- TLR4 (toll like receptor 4)
- TMEM47 (transmembrane protein 47)
- TNFSF10 (TNF superfamily member 10)
- TNFSF15 (TNF superfamily member 15)
- TOX4 (TOX high mobility group box family member 4)
- TPM1 (tropomyosin 1)
- TRIB2 (tribbles pseudokinase 2)
- TSPAN18 (tetraspanin 18)
- ZMYND15 (zinc finger MYND-type containing 15)
- ZPBP2 (zona pellucida binding protein 2)
- ZSWIM5 (zinc finger SWIM-type containing 5)

Down-regulated or lower (116):
- NRP2 (neuropilin 2)
- BCL2L11 (BCL2 like 11)
- USP54 (ubiquitin specific peptidase 54)
- RAP1GAP2 (RAP1 GTPase activating protein 2)
- HMGB2 (high mobility group box 2)
- SPTLC2 (serine palmitoyltransferase long chain base subunit 2)
- OCLN (occludin)
- RHAG (Rh associated glycoprotein)
- RAB11FIP1 (RAB11 family interacting protein 1)
- BRD3 (bromodomain containing 3)
- PAXIP1 (PAX interacting protein 1)
- IL31RA (interleukin 31 receptor A)
- CASC3 (CASC3 exon junction complex subunit)
- IL1RAPL1 (interleukin 1 receptor accessory protein like 1)
- ETS1 (ETS proto-oncogene 1, transcription factor)
- AP2B1 (adaptor related protein complex 2 subunit beta 1)
- CDKAL1 (CDKAL1 threonylcarbamoyladenosine tRNA methylthiotransferase)
- CRACD (capping protein inhibiting regulator of actin dynamics)
- OSBPL6 (oxysterol binding protein like 6)
- XPO7 (exportin 7)
- CDCA7 (cell division cycle associated 7)
- DNA2 (DNA replication helicase/nuclease 2)
- WFDC8 (WAP four-disulfide core domain 8)
- NUP160 (nucleoporin 160)
- PHKB (phosphorylase kinase regulatory subunit beta)
- GTF2H2C_2 (GTF2H2 family member C, copy 2)
- TRIM14 (tripartite motif containing 14)
- HPSE (heparanase)
- LONRF1 (LON peptidase N-terminal domain and ring finger 1)
- E2F8 (E2F transcription factor 8)
- GTF3C4 (general transcription factor IIIC subunit 4)
- TRIM6-TRIM34 (TRIM6-TRIM34 readthrough)
- CELF1 (CUGBP Elav-like family member 1)
- CLMN (calmin)
- SIK2 (salt inducible kinase 2)
- CDS2 (CDP-diacylglycerol synthase 2)
- NOM1 (nucleolar protein with MIF4G domain 1)
- TMEM45B (transmembrane protein 45B)
- APBB1IP (amyloid beta precursor protein binding family B member 1 interacting protein)
- ZCCHC4 (zinc finger CCHC-type containing 4)
- TCAF1 (TRPM8 channel associated factor 1)
- PAQR5 (progestin and adipoQ receptor family member 5)
- NUP205 (nucleoporin 205)
- NSD2 (nuclear receptor binding SET domain protein 2)
- SRSF7 (serine and arginine rich splicing factor 7)
- DOCK1 (dedicator of cytokinesis 1)
- STEAP1 (STEAP family member 1)
- CCNK (cyclin K)
- KDR (kinase insert domain receptor)
- EIF1AD (eukaryotic translation initiation factor 1A domain containing)
- YPEL1 (yippee like 1)
- NCAPG2 (non-SMC condensin II complex subunit G2)
- MED28 (mediator complex subunit 28)
- PBX3 (PBX homeobox 3)
- PPP1R3B (protein phosphatase 1 regulatory subunit 3B)
- IPO5 (importin 5)
- PRR11 (proline rich 11)
- TUBGCP3 (tubulin gamma complex component 3)
- GINS1 (GINS complex subunit 1)
- SMARCC1 (SWI/SNF related BAF chromatin remodeling complex subunit C1)
- MRPS5 (mitochondrial ribosomal protein S5)
- STOM (stomatin)
- ZNF438 (zinc finger protein 438)
- RAMP2 (receptor activity modifying protein 2)
- CDK5RAP2 (CDK5 regulatory subunit associated protein 2)
- PKP4 (plakophilin 4)
- SEPSECS (Sep (O-phosphoserine) tRNA:Sec (selenocysteine) tRNA synthase)
- METAP1 (methionyl aminopeptidase 1)
- MTMR2 (myotubularin related protein 2)
- BKGD (beta-keto-L-gulonate decarboxylase)
- NUP155 (nucleoporin 155)
- SBF2 (SET binding factor 2)
- SLFN12 (schlafen family member 12)
- H3C7 (H3 clustered histone 7)
- TMEM71 (transmembrane protein 71)
- PAPSS2 (3'-phosphoadenosine 5'-phosphosulfate synthase 2)
- TBC1D4 (TBC1 domain family member 4)
- IRAK2 (interleukin 1 receptor associated kinase 2)
- POGLUT3 (protein O-glucosyltransferase 3)
- DCAF1 (DDB1 and CUL4 associated factor 1)
- NIBAN1 (niban apoptosis regulator 1)
- RFWD3 (ring finger and WD repeat domain 3)
- SIN3A (SIN3 transcription regulator family member A)
- GNE (glucosamine (UDP-N-acetyl)-2-epimerase/N-acetylmannosamine kinase)
- ASNS (asparagine synthetase (glutamine-hydrolyzing))
- NEMP2 (nuclear envelope integral membrane protein 2)
- LXN (latexin)
- ATP6V1E2 (ATPase H+ transporting V1 subunit E2)
- MBD4 (methyl-CpG binding domain 4, DNA glycosylase)
- PARM1 (prostate androgen-regulated mucin-like protein 1)
- SEC22C (SEC22 homolog C, vesicle trafficking protein)
- USP46 (ubiquitin specific peptidase 46)
- PCID2 (PCI domain containing 2)
- HYLS1 (HYLS1 centriolar and ciliogenesis associated)
- SECISBP2 (SECIS binding protein 2)
- ADGRA3 (adhesion G protein-coupled receptor A3)
- STK39 (serine/threonine kinase 39)
- CD2 (CD2 molecule)
- GPHN (gephyrin)
- PER3 (period circadian regulator 3)
- TUBE1 (tubulin epsilon 1)
- UBE4A (ubiquitination factor E4A)
- CCNA1 (cyclin A1)
- DUSP16 (dual specificity phosphatase 16)
- NCAPD3 (non-SMC condensin II complex subunit D3)
- TTLL10 (tubulin tyrosine ligase like 10)
- MTMR12 (myotubularin related protein 12)
- NMU (neuromedin U)
- ARG2 (arginase 2)
- JAK1 (Janus kinase 1)
- NAF1 (nuclear assembly factor 1 ribonucleoprotein)
- USP28 (ubiquitin specific peptidase 28)
- WDR33 (WD repeat domain 33)
- GK (glycerol kinase)
- TFRC (transferrin receptor)
- AVL9 (AVL9 cell migration associated)

Gene set: GSE130437 0 V 3 PALBOCICLIB HUMAN
Study: GSE130437
